Organism: Homo sapiens
Source: Harmonizome dataset Tahoe Therapeutics Tahoe 100M Perturbation Atlas
Set type: drug perturbation
Association: gene-drug perturbation associations by differential expression of gene following drug perturbation
Measurement: gene expression by RNA-seq

Increased expression (100):
- ACTG1 (actin gamma 1)
- GAPDH (glyceraldehyde-3-phosphate dehydrogenase)
- DTNA (dystrobrevin alpha)
- EXT1 (exostosin glycosyltransferase 1)
- PABPC1 (poly(A) binding protein cytoplasmic 1)
- NEDD4L (NEDD4 like E3 ubiquitin protein ligase)
- NPM1 (nucleophosmin 1)
- RUNX1 (RUNX family transcription factor 1)
- EEF1A1 (eukaryotic translation elongation factor 1 alpha 1)
- TEAD1 (TEA domain transcription factor 1)
- HSP90AB1 (heat shock protein 90 alpha family class B member 1)
- MYO10 (myosin X)
- SAMD4A (sterile alpha motif domain containing 4A)
- HIVEP2 (HIVEP zinc finger 2)
- MCTP1 (multiple C2 and transmembrane domain containing 1)
- ABL2 (ABL proto-oncogene 2, non-receptor tyrosine kinase)
- SLC2A3 (solute carrier family 2 member 3)
- CALD1 (caldesmon 1)
- EEF2 (eukaryotic translation elongation factor 2)
- LDHA (lactate dehydrogenase A)
- PLOD2 (procollagen-lysine,2-oxoglutarate 5-dioxygenase 2)
- HNRNPA1 (heterogeneous nuclear ribonucleoprotein A1)
- GLS2 (glutaminase 2)
- NUP58 (nucleoporin 58)
- AHNAK (AHNAK nucleoprotein)
- JMJD1C (jumonji domain containing 1C)
- APP (amyloid beta precursor protein)
- SPAG9 (sperm associated antigen 9)
- PPP1R15A (protein phosphatase 1 regulatory subunit 15A)
- EIF4B (eukaryotic translation initiation factor 4B)
- PCBP2 (poly(rC) binding protein 2)
- PICALM (phosphatidylinositol binding clathrin assembly protein)
- MARCHF4 (membrane associated ring-CH-type finger 4)
- HSPA8 (heat shock protein family A (Hsp70) member 8)
- PPP3CA (protein phosphatase 3 catalytic subunit alpha)
- ETS1 (ETS proto-oncogene 1, transcription factor)
- LIMA1 (LIM domain and actin binding 1)
- OSBPL8 (oxysterol binding protein like 8)
- PSME4 (proteasome activator subunit 4)
- HDAC9 (histone deacetylase 9)
- SMURF2 (SMAD specific E3 ubiquitin protein ligase 2)
- KPNA4 (karyopherin subunit alpha 4)
- RTN4 (reticulon 4)
- KDM3A (lysine demethylase 3A)
- FRMD6 (FERM domain containing 6)
- TPM3 (tropomyosin 3)
- KTN1 (kinectin 1)
- ADAM9 (ADAM metallopeptidase domain 9)
- DST (dystonin)
- EIF3A (eukaryotic translation initiation factor 3 subunit A)
- P4HA1 (prolyl 4-hydroxylase subunit alpha 1)
- ATP13A3 (ATPase 13A3)
- RPL4 (ribosomal protein L4)
- USP34 (ubiquitin specific peptidase 34)
- EIF1 (eukaryotic translation initiation factor 1)
- RAD21 (RAD21 cohesin complex component)
- ZFAND3 (zinc finger AN1-type containing 3)
- ERBIN (erbb2 interacting protein)
- EPB41L2 (erythrocyte membrane protein band 4.1 like 2)
- ASAP1 (ArfGAP with SH3 domain, ankyrin repeat and PH domain 1)
- TLE4 (TLE family member 4, transcriptional corepressor)
- MYH9 (myosin heavy chain 9)
- LOC112694756 (uncharaterized LOC112694756)
- CORO1C (coronin 1C)
- TRIP12 (thyroid hormone receptor interactor 12)
- CRIM1 (cysteine rich transmembrane BMP regulator 1)
- WDR45B (WD repeat domain 45B)
- EIF4A2 (eukaryotic translation initiation factor 4A2)
- EPG5 (ectopic P-granules 5 autophagy tethering factor)
- YWHAZ (tyrosine 3-monooxygenase/tryptophan 5-monooxygenase activation protein zeta)
- ZEB1 (zinc finger E-box binding homeobox 1)
- TFRC (transferrin receptor)
- TSC22D2 (TSC22 domain family member 2)
- CFAP251 (cilia and flagella associated protein 251)
- ZSWIM6 (zinc finger SWIM-type containing 6)
- DYNC1H1 (dynein cytoplasmic 1 heavy chain 1)
- NAV3 (neuron navigator 3)
- ELL2 (elongation factor for RNA polymerase II 2)
- HOOK2 (hook microtubule tethering protein 2)
- PFKFB3 (6-phosphofructo-2-kinase/fructose-2,6-biphosphatase 3)
- ASPH (aspartate beta-hydroxylase)
- GOLGA4 (golgin A4)
- UBR5 (ubiquitin protein ligase E3 component n-recognin 5)
- PALM2AKAP2 (PALM2 and AKAP2 fusion)
- UAP1 (UDP-N-acetylglucosamine pyrophosphorylase 1)
- PUM2 (pumilio RNA binding family member 2)
- NFAT5 (nuclear factor of activated T cells 5)
- RLF (RLF zinc finger)
- MED13L (mediator complex subunit 13L)
- MAP4K4 (mitogen-activated protein kinase kinase kinase kinase 4)
- YBX3 (Y-box binding protein 3)
- UGCG (UDP-glucose ceramide glucosyltransferase)
- CD163L1 (CD163 molecule like 1)
- PPP6R3 (protein phosphatase 6 regulatory subunit 3)
- PPFIA1 (PPFI scaffold protein A1)
- PUM1 (pumilio RNA binding family member 1)
- DIAPH1 (diaphanous related formin 1)
- IGF2BP2 (insulin like growth factor 2 mRNA binding protein 2)
- RASSF8 (Ras association domain family member 8)
- EIF4G2 (eukaryotic translation initiation factor 4 gamma 2)

Decreased expression (100):
TMSB10, VIM, SLC8A1, MMP12, LSAMP, GPC6, CDH13, KCNMA1, PHACTR1, PTCHD4, PDE4D, PLEKHA5, NALF1, TPT1, PRKG1, AKAP12, PTPRD, NAV1, KIAA1549L, CALM1, FN1, APBB2, EGR1, C2CD2, RPL35A,
RPL37A, ALCAM, TENM2, TANC2, RAD51B, NDRG1, RPS19, MT2A, RPLP2, RPS24, EFNA5, ZNF804A, NTM, HMGA1, FOXP1, TNNC1, RNF213, RBMS3, DNER, BNC2, KIAA1217, AGAP1, RPS23, SAMD3, PTMA,
RBMS1, RPS27A, VEPH1, COL6A1, MBD5, GNAS, IFI16, NLGN1, RPL9, RPLP1, RPS6, VCAN, DIAPH3, RPS21, MAML3, PITPNC1, EGFR, PRSS23, RPS29, FNDC3B, ARHGAP18, TRPS1, PFN1, PCDH11X, MARCKS,
NAALADL2, MMP16, NUCKS1, ADGRB3, MTHFD1L, PLCB1, CHST11, HSPA5, UQCRB, MAPKAP1, TBC1D5, SBF2, CSMD3, LMNA, RPS13, CFAP20DC, SLC38A2, SPARC, EHBP1, CCDC80, RPS25, COL6A2, RPL38, RNF144A, RPL28

Gene list: Tubulin inhibitor 6_LOX-IMVI
Tubulin inhibitor 6 perturbation in LOX-IMVI cell line (Tahoe Therapeutics)
